Organism: Homo sapiens
Source: Harmonizome dataset CMAP Signatures of Differentially Expressed Genes for Small Molecules
Set type: small molecule perturbation
Association: gene-small molecule associations by differential expression of gene following small molecule perturbation
Measurement: gene expression by microarray

Increased expression (100):
ACVR1B, ATAD5, ATAT1, ATP2B4, B3GALT1, B9D1, B9D2, BMP8A, BRF1, CDH10, CDK13, CDK20, CEBPD, CLCN7, CLDN18, COL6A1, COPE, CST4, DDX11, DGKA, DIAPH2-AS1, DNAH17, DNAJA4, DNAJB5, DNMT3A,
E2F4, ENTPD7, ETV1, EZH1, FBXL7, FGFR1, FKBP10, FLJ42627, FRMD4B, FUT6, GGA3, GPR161, GYPB, HABP2, HAPLN1, HGD, HLA-DQB1, HOOK1, HOXB3, HSPA6, IFNA17, IFT27, IGHM, IL2, IL22,
KCNK12, KCTD13, KDM6B, KIT, LOC100286895, LRRN3, LSS, LST1, MBD2, MTMR7, MYL10, N4BP2L2, NOS1AP, OGFR, PAK1, PAPPA2, PCNX1, PHF7, PLA2G2A, PRKG1, PSD4, PSG11, PVR, RAD51D, RIN3,
RNASE4, RPS14, SCN11A, SENP6, SHOX2, SLC1A1, SLC22A14, SNTB1, SOX30, ST8SIA4, STOML1, STX7, SULF1, TCP10L, TFAP2C, TGFA, THY1, TNFRSF25, TRIM3, TSPOAP1, WSB1, XCR1, ZC2HC1C, ZNF214, ZNF500

Decreased expression (98):
- A4GALT (alpha 1,4-galactosyltransferase (P1PK blood group))
- ADAM2 (ADAM metallopeptidase domain 2)
- ADGRG2 (adhesion G protein-coupled receptor G2)
- ARL14 (ARF like GTPase 14)
- ATP8B2 (ATPase phospholipid transporting 8B2)
- BAK1 (BCL2 antagonist/killer 1)
- C1RL (complement C1r subcomponent like)
- C22orf46P (chromosome 22 open reading frame 46, pseudogene)
- C9orf40 (chromosome 9 open reading frame 40)
- CA9 (carbonic anhydrase 9)
- CADPS2 (calcium dependent secretion activator 2)
- CCDC198 (coiled-coil domain containing 198)
- CCT6B (chaperonin containing TCP1 subunit 6B)
- CD70 (CD70 molecule)
- CD82 (CD82 molecule)
- CENPO (centromere protein O)
- CLDN11 (claudin 11)
- CNTNAP3B (contactin associated protein family member 3B)
- CPA4 (carboxypeptidase A4)
- CRISP2 (cysteine rich secretory protein 2)
- CRYGC (crystallin gamma C)
- CYP2J2 (cytochrome P450 family 2 subfamily J member 2)
- CYSLTR1 (cysteinyl leukotriene receptor 1)
- DBF4B (DBF4B-CDC7 kinase regulatory subunit)
- DDX6 (DEAD-box helicase 6)
- EGLN3 (egl-9 family hypoxia inducible factor 3)
- ELOA2 (elongin A2)
- ELSPBP1 (epididymal sperm binding protein 1)
- EN1 (engrailed homeobox 1)
- ERN2 (endoplasmic reticulum to nucleus signaling 2)
- FGF23 (fibroblast growth factor 23)
- FKBP1B (FKBP prolyl isomerase 1B)
- FLJ21369
- FRMPD1 (FERM and PDZ domain containing 1)
- FURIN (furin, paired basic amino acid cleaving enzyme)
- GREB1L (GREB1 like retinoic acid receptor coactivator)
- GUCY1B2 (guanylate cyclase 1 soluble subunit beta 2 (pseudogene))
- H1-4 (H1.4 linker histone, cluster member)
- H2AC18 (H2A clustered histone 18)
- HSD17B8 (hydroxysteroid 17-beta dehydrogenase 8)
- IFT140 (intraflagellar transport 140)
- IMPACT (impact RWD domain protein)
- INF2 (inverted formin 2)
- KHDRBS2 (KH RNA binding domain containing, signal transduction associated 2)
- KIAA0513 (KIAA0513)
- KLF7 (KLF transcription factor 7)
- KMT5A (lysine methyltransferase 5A)
- KRT20 (keratin 20)
- MBL1P (mannose binding lectin 1, pseudogene)
- MDFI (MyoD family inhibitor)
- MITF (melanocyte inducing transcription factor)
- MMRN2 (multimerin 2)
- MRPL41 (mitochondrial ribosomal protein L41)
- MTA2 (metastasis associated 1 family member 2)
- MUC3A (mucin 3A, cell surface associated)
- MYOZ1 (myozenin 1)
- NME5 (NME/NM23 family member 5)
- NOTCH1 (notch receptor 1)
- NPIPB15 (nuclear pore complex interacting protein family member B15)
- NT5DC3 (5'-nucleotidase domain containing 3)
- NTF3 (neurotrophin 3)
- OCA2 (OCA2 melanosomal transmembrane protein)
- OLFM4 (olfactomedin 4)
- OR2F1 (olfactory receptor family 2 subfamily F member 1)
- PCDH12 (protocadherin 12)
- PCOLCE (procollagen C-endopeptidase enhancer)
- PORCN (porcupine O-acyltransferase)
- PPFIA4 (PPFI scaffold protein A4)
- PRR4 (proline rich 4)
- RAD51B (RAD51 paralog B)
- RIN1 (Ras and Rab interactor 1)
- RNF2 (ring finger protein 2)
- RUSC2 (RUN and SH3 domain containing 2)
- SARS2 (seryl-tRNA synthetase 2, mitochondrial)
- SCARA3 (scavenger receptor class A member 3)
- SCEL (sciellin)
- SCGB2A2 (secretoglobin family 2A member 2)
- SH2D2A (SH2 domain containing 2A)
- SH3TC1 (SH3 domain and tetratricopeptide repeats 1)
- SLC12A8 (solute carrier family 12 member 8)
- SLC20A2 (solute carrier family 20 member 2)
- SLC25A23 (solute carrier family 25 member 23)
- SLC4A3 (solute carrier family 4 member 3)
- SLC68A1 (solute carrier family 68 member 1)
- SPATA1 (spermatogenesis associated 1)
- SPATA2L (spermatogenesis associated 2 like)
- SPIDR (scaffold protein involved in DNA repair)
- SPRYD7 (SPRY domain containing 7)
- TIMM50 (translocase of inner mitochondrial membrane 50)
- TINAGL1 (tubulointerstitial nephritis antigen like 1)
- TNFRSF8 (TNF receptor superfamily member 8)
- TRMT2A (tRNA methyltransferase 2A)
- TUBA3C (tubulin alpha 3c)
- TUBA4B (tubulin alpha 4b)
- ZBTB33 (zinc finger and BTB domain containing 33)
- ZBTB39 (zinc finger and BTB domain containing 39)
- ZFP30 (ZFP30 zinc finger protein)
- ZNF816 (zinc finger protein 816)

Set: azathioprine-4667
